Gene list: CRCGN009_HEPG2_24H:P20
Species: Homo sapiens
Database: Harmonizome dataset Carcinogenome Chemical Perturbation Carcinogenicity Signatures
Description: 2,5-dithiobiurea 19.6 um perturbation at 24 h in HEPG2 (Carcinogenome)
Set type: small molecule perturbation
Association: gene-small molecule perturbation associations by differential expression of gene following small molecule perturbation
Measurement: gene expression by L1000 assay

Increased expression (30):
INPP4B, MLLT11, SUV39H1, CHMP6, PPARG, TAC4, TIMP2, CBR3, SNAP25, SQOR, GPER1, KCNK1, NOSIP, GATA3, DUSP4, EVL, SMAD3, ABHD6, TIAM1, TENT4A, LOC122526780, DIPK1A, RBKS, NUDT9, WDR7,
SOCS2, POP7, JADE2, CEMIP2, EPHA3

Decreased expression (30):
- NGRN (neugrin, neurite outgrowth associated)
- OXA1L (OXA1L mitochondrial inner membrane insertase)
- CASP7 (caspase 7)
- DSG2 (desmoglein 2)
- CHMP4B (charged multivesicular body protein 4B)
- ISOC1 (isochorismatase domain containing 1)
- TLR4 (toll like receptor 4)
- CD320 (CD320 molecule)
- TLCD3A (TLC domain containing 3A)
- LDHD (lactate dehydrogenase D)
- FBXL12 (F-box and leucine rich repeat protein 12)
- ABL1 (ABL proto-oncogene 1, non-receptor tyrosine kinase)
- MAPK13 (mitogen-activated protein kinase 13)
- ATP6V0B (ATPase H+ transporting V0 subunit b)
- ELAC2 (elaC ribonuclease Z 2)
- ZMIZ1 (zinc finger MIZ-type containing 1)
- CCNB2 (cyclin B2)
- CSK (C-terminal Src kinase)
- PTPRK (protein tyrosine phosphatase receptor type K)
- TLE1 (TLE family member 1, transcriptional corepressor)
- LSM6 (LSM6 homolog, U6 small nuclear RNA and mRNA degradation associated)
- TWF2 (twinfilin actin binding protein 2)
- WASHC4 (WASH complex subunit 4)
- DUSP8 (dual specificity phosphatase 8)
- SHTN1 (shootin 1)
- CAB39 (calcium binding protein 39)
- BIRC2 (baculoviral IAP repeat containing 2)
- APLP1 (amyloid beta precursor like protein 1)
- FLNC (filamin C)
- CORO7-PAM16 (CORO7-PAM16 readthrough)
